betamethasone-dipropionate
Homo sapiens, Harmonizome dataset LINCS L1000 CMAP Chemical Perturbation Consensus Signatures

Set type: small molecule perturbation
Association: gene-small molecule associations by differential expression of gene following small molecule perturbation
Measurement: gene expression by L1000 assay

Increased expression (220):
TES, VAV3, EGFR, IL13RA1, IKZF1, DNAJC1, ALDOC, PYGL, CD180, ZNF185, OPN3, ABCC5, CCND3, WBP1L, TBL1X, SLC10A3, UGDH, SEC24A, ZNF189, PLAAT2, DAXX, TMEM187, OCEL1, NAGK, DUSP22,
FLT3LG, FLVCR2, ENPP1, LRCH4, AFP, SHTN1, BORCS6, TECR, CUL1, SFRP1, AMFR, PRPF40A, TIPARP, ALDH3B2, AK4, ZNF148, GDPD3, KAT6B, PLXNA3, TNFSF10, DEPDC5, PIAS1, BIRC2, PDK1, KMO,
OS9, PKLR, EIF3H, TDRD7, PLCB3, RAP2C, DNASE1L2, PTGER3, TADA2A, HMGA2, DHDDS, GMPPA, CGRRF1, TRPV6, CRIP2, PLOD2, WDR44, ATOSB, GPC3, LPO, MRPS16, DHRS1, FMR1, TAF1, PCYOX1,
MMP15, DCTN2, VGLL1, FAM162A, PLAAT4, SLC9A2, GSTK1, RNF138, TGM1, UBFD1, HIGD2A, GCGR, RMI1, DUSP9, IL16, PEG3, UTF1, ARL4D, SSR2, ATP2A3, PPP2R3A, CNOT4, CNOT1, GTPBP8, INHA,
RPGRIP1, CLDN9, RAB8A, EIF4EBP2, ADRA2C, MACO1, USO1, PRKACB, EOLA1, PSCA, GPI, LAPTM4A, CCR7, BNIP3, PARP12, SMC1A, CLIC3, C2orf72, EPHA1, GRB14, CEP350, MON2, PLOD1, C6orf47, TUSC2,
DHRS2, FXR1, SCARA3, SSR4, RAB3A, CUTA, MAMLD1, TJP3, SECTM1, DOK3, IGF2BP3, IL7R, ITCH, B3GNT4, MBNL1, SIGLEC1, RPL28, DEPDC1B, ATOX1, TMEM11, NHERF1, SCAMP2, CREB3L2, RPL12, RNF130,
STK3, CITED2, TMPRSS6, PIP, TP53BP2, HYAL2, ATP5MC2, CPLANE1, EMD, GDI1, ZNF271P, PLK3, TXNDC15, PDCD4, HCG9, S100A3, GNAZ, EGLN1, PEG10, HS3ST3A1, SLC49A3, ECPAS, CCR2, HDHD3, SLC22A7,
SMYD2, MSH6, RANBP17, MBNL3, ALDH2, PDE1A, KDM4C, TULP4, KMT2D, WAPL, ZDHHC18, ZNF593, RNF121, ATP7A, EPB41L4B, KIF1B, RRM2, ATRN, BMPR2, TNS1, DPYD, SEC61G, LEMD3, TRPC1, DXO,
RMND5B, CERS4, NPC2, PIK3CD, HOOK1, AKAP9, BST2, UGP2, LARP4, GOLGA8A, NSDHL, NKX6-1, CRBN, SHCBP1L, ZCCHC14, GOLGA4, CUL4B, LDLRAP1, CPB1, SAMD14

Decreased expression (309):
IL1B, MAP7, RPS4Y1, TMC7, SSBP2, NOX1, SIRT3, WDR77, MMP1, DKK3, ACOT9, ZW10, RPIA, MMP3, USP9Y, PRKY, FERMT1, JUN, RUBCNL, EIF1AY, PMAIP1, GUCY2C, CEACAM5, CXCL5, AK5,
KDM5D, CLEC2B, UTP18, APOBEC1, PPP1R14D, ETS2, FAR2, MMP12, TMEM156, UTY, PRUNE2, LUZP2, LRRC75B, MTMR10, ACSL5, ENOPH1, FEZ1, GDF11, TNFRSF21, ZFY, COG2, PLS1, GPATCH4, CASQ1, AQP4,
CEMIP, HTR1F, ATP10B, RFPL2, TTYH1, PEX7, BAIAP2L2, CDK2AP1, RPAIN, KIR3DL3, GFAP, RELB, SCN4A, IL23A, PDE6B, ST7L, BCL2A1, STUM, DIMT1, PAQR6, MYL1, TIAM2, MYBPC1, PEX5, SOCS2,
CH25H, SLC2A5, DCLK2, IRF6, RNASE1, ACP6, TTTY15, TOR1A, LRTM1, NPY, CCR4, NR1I2, LGALS4, MYOZ3, SEL1L3, CDK5RAP1, IL13RA2, TAS2R16, SV2A, PSG6, DNAH2, TELO2, NAE1, FHL1, MAP2K6,
OR10H3, NDUFA9, CUTC, NTHL1, GPR176, FOXF1, HMGXB3, ZNF365, GRIA3, CIT, PWAR5, ERG, GABRA4, TAAR2, PFKM, HAUS5, CXCL3, ALOX5AP, ATP1A2, CXCL6, RPGR, POPDC3, USH1C, ADRB2, CYP3A5,
SCIN, LYZL6, DTNA, EPHB3, RFPL3, LGALS1, TRDN, MYH2, LAT2, NKX2-1, H3-3B, GABRB1, IL1A, CASP6, EPB41L5, POLR1F, GEMIN8, SETD4, ADH5, MISP, CFTR, PLEK2, MTMR8, NIPSNAP3B, BDH2,
CDX2, TMEM100, SPOCK3, TAS2R7, CCDC86, SMYD3, CSRP3, AKAP5, ATP2C2, ACTN2, MYOM2, PRKG2, NMBR, MC5R, CLCA1, PLA2G4C, TUBB2B, TMC5, IFNA16, CDH17, MYL2, FABP6, CD69, DZANK1, PRMT3,
MYH1, SYT13, CHST4, GABRB2, METAP1, KCNJ14, GPM6A, HHLA1, NTNG1, SBNO1, PYGM, ERCC4, MME, KRT38, CHST5, PSG3, GRK3, PHB1, PHGDH, IFT74, LRRC37A3, NEB, SPINK4, TIMM23, MAS1,
CRCP, KATNIP, YARS1, ZNF384, COPZ2, ACKR4, ID4, RNF115, CAMK2B, BEX3, PFDN2, IL17A, TFCP2, PEA15, ZNF471, GIPC2, MTCL1, ZNF155, IL7, MOK, KATNB1, HOXB13, PCSK1, CCN2, USP16,
RFTN1, PLA2G10, GRB7, OR52A1, SLC25A30, GPA33, ENO3, SCLY, SLC39A8, ZNF235, SWAP70, PMFBP1, RAB28, REG1B, HNRNPA3P1, SMPX, JCHAIN, FSHR, SCRG1, VPS45, PRPS1, MMP7, PPM1E, ZNF550, PPP1R3A,
G0S2, SH3BGR, S1PR1, IFNA14, ZNF83, GRIN2B, DCAF1, EREG, PTCD3, DRD5, KLHL29, EIF2S2, TAS2R1, CHI3L1, MMRN1, NCAPD3, GFOD2, LAMB3, MYBPC2, TRIM5, SRI, CCRL2, LAPTM5, HEPH, IL1RN,
ATP2A1, PCCA, PLA2G2A, POP1, CXCL8, CYP1A1, PLA2G5, PKP1, EFCC1, IFNA21, ZNF814, CYP1A2, ASCL1, YARS2, PRKAB1, FBXL14, PCDHGC3, ERCC2, LYVE1, COLEC12, COQ8B, CNGA3, LAD1, COLEC10, MYOZ2,
IL1RAPL2, SAP18, GRIN2A, SLC12A5, CCND1, SLC12A2, ZNF362, RGS6, ZNF132
